Gene list: MASTL knockdown 96h MCF7
Species: Homo sapiens
Database: Enrichr library L1000 Kinase and GPCR Perturbations
Set type: genes differentially expressed after knockdown, knockout, mutation or overexpression of the named gene
Resource: https://clue.io/

Up-regulated or higher (300):
EDEM3, DRD2, PREX2, FOXA2, UTP11, WDR77, RIOK2, SLC25A42, NOX3, SMU1, SMARCE1, IL33, NPHP4, KRT6A, CHST10, AVPR1B, QRSL1, CPOX, PPIL2, ADRA1A, GJA9, CATR1, FEZF2, RABL6, SPATA31F2P,
CDYL, MGC4859, UTP14C, PARG, CENPQ, ANAPC13, RPL18, ZNF391, KLRA1P, ACTA2, TAF7L, NHERF4, RPL7A, RPL13, GCM2, MINDY3, BTC, CEP290, HOXA7, SLC2A11, EPCIP, ENPP4, RNFT1, ZMAT5, BAAT,
ATP11A, TNFSF15, IFT56, OR7E87P, DNASE1L3, CREB3L1, FAM135A, AFDN-DT, NCR3, CDH12, ZCCHC4, PIK3R2, SIRT4, TAS2R9, CYP46A1, DGLUCY, GABRA4, THOC2, HR44, BPNT1, SLC4A5, PLA2R1, ZC3H7A, CMKLR2, TMEM238L,
CYP11A1, MMACHC, RALGPS2, FUT9, POU1F1, GFRA3, CCR9, BAIAP2, OR7C1, DNAJC8, SYT12, STARD8, L2HGDH, KAZN, PTH2R, VEZT, RFXAP, PAPOLA, MMP25, FASLG, AGBL3, HSD3B2, PDE10A, RYR2, FAM224A,
FASTKD4, MTNR1A, PTTG2, OGA, GLMN, PCDHGB6, ZNF214, AOC4P, HNRNPA3P1, ELOA2, TRAF3IP2, ADH1A, MECOM, ZSCAN12, MSMB, SIGLEC8, RRP9, HMGB3P1, FYCO1, MAGEB4, LSP1, SNAPC3, ZNF839, BNIP3, DNAAF8,
SOX5, NDUFA13, HSPA5, CCT2, MBTD1, BMP6, ZKSCAN1, ECSIT, ZNF654, KIAA0586, ATG4B, SLC10A1, GPATCH4, DDIT4, PPP2R1B, IGFBP6, NOL7, IMPG1, TADA3, MAGI2, STAR, GPR162, RBBP7, MGC13053, UPF1,
PLA2G2F, H4C13, CTAGE1, PTGDR2, ZNF355P, DRICH1, ZBED4, LOC57399, ABCE1, RERGL, PIGR, CANT1, EOLA1, LRRC49, RFX2, EXOSC1, OR51E2, CCDC144A, PTH, ZNF45, PCDH11X, SPEF1, AATF, PHF24, OR2B6,
GPX5, SCRN3, MSL3, ZNF10, SARDH, TMOD2, HEYL, CIT, TMEM156, TTTY14, LOC100505960, EPHB4, MOCS3, ALPK1, GK3, RNF32, TSGA10, EGFL7, LAMA2, PUF60, MLF1, OR2J2, HEXA-AS1, C12orf43, TLR8,
MSH4, ASMT, KCNA4, TRMT2A, BTNL2, YY1AP1, ADGB, RORB, MAP2K6, ATXN2, RNF220, PKN2, SLC15A1, TAS2R1, SLC25A28, UBTF, TEX12, CFAP46, MAT1A, RAB23, CNTNAP3B, LAMP2, IGHV5-78, ALOX15, NUDT6,
NPHP1, RFC1, OR2F2, APPL1, AMZ2, AQR, CARD8, EMCN, DR1, ZMYND10, ZNF292, DPH5, LENEP, DMC1, CDC42EP2, SERPINA4, AKR7A2, MAGEB3, NDUFA5, APCS, NDUFAF4, PDK2, ABHD18, DEGS1, MYO7A,
ORC5, PHKB, ATRX, SLC13A2, ACSM1, GSTCD, DRD3, STMN3, KIZ, VHL, EFNB1, FLJ20712, RPS6KB2, PUS7L, MAP2K5, IQCE, SMCHD1, COL4A3, PLCH2, PPM1G, LPAL2, EHD4, UBE3A, FPGT, GDPD2,
PRMT3, MAPK8IP1, C1GALT1C1, FABP2, CHPF2, TAF1A, C22orf46P, NOS1, KLHL26, C5AR2, FIS1, PRKG2, SAA3P, TFDP3, VENTXP1, UBE2L3, SPAG6, HEXB, DAGLA, ARL14, SNX3, KIAA1661, TIGD6, ASH1L, MAGEC3

Down-regulated or lower (300):
ABCC8, ACOT11, ACRV1, ADAM15, ADAM22, ADAM3A, AGFG1, AGRP, AHSG, AIFM1, AKAP11, AKAP12, AKR1A1, ALMS1, ALOX12, AMBP, AMOT, ANKRD55, ANP32CP, APBA1, APH1A, APOOL, ARMCX6, ARR3, ASH2L,
ATAD5, ATP8B3, B4GALT7, BCAP29, BLOC1S1, C2orf68, CABYR, CADM4, CALM2, CARM1, CASR, CBLB, CBLN1, CD28, CDIPT, CDK11A, CDK14, CDK5RAP1, CDX4, CEBPZ, CEP250, CFAP74, CHRNA3, CLEC1A, CLTA,
CLUHP3, CORT, CRH, CTDSP1, CTNNB1, CYREN, CYTH3, DCAF15, DCC, DDX27, DHRS12, DIO3, DNPEP, DOHH, DPF1, DPY19L1P1, DRC4, DUSP3, DVL2, E2F1, ECEL1, ELAC2, ELK4, EML3, ENTPD2,
ENTREP3, EPB41L5, EPM2A, FAM174C, FBXL8, FBXO24, FBXO5, FRS3, FSTL3, GABARAP, GAL, GARRE1, GFRA4, GNA11, GNGT1, GOLGA2P5, GPAA1, GPATCH2L, GPD2, GRIA4, GRIN2B, GTF3C2, H2AX, HADHA, HCFC2,
HCK, HEATR6, HERC4, HNF1A, HNF4A, HNRNPUL2, HOXC4, HR, HS3ST2, HS3ST3B1, HTR1D, HTR7, IL17A, IL22, ILK, INKA2, INTS13, IQSEC3, ITSN2, KANK1, KCNA10, KCNH6, KIFC3, KLC2, KRT12,
KRT24, KRT75, KRT8, LCOR, LINC02249, LOC100287483, LOC157562, LOC282997, MAP6D1, MAP7D3, MARCO, MBD3, MCM3, MIF, MLLT10, MMP24, MNT, MPP2, MRPL41, MRPL9, MSI1, MTMR7, MTRF1L, MUC3B, MUL1,
MYEF2, MYF5, MYH14, MYH15, MYH9, MYO15A, MYO19, N4BP3, NAB1, NAG18, NCKAP1L, NDUFS1, NEDD4, NF2, NFS1, NLRP1, NMBR, NOP14-AS1, NPDC1, NPHS1, NPHS2, NPVF, NSD1, NSD2, NSL1,
NUDCD3, NUP107, NYX, OPN3, OR11A1, OR2B2, P2RX3, PATJ, PCBP1, PCDHA5, PDK3, PDXDC1, PFKFB2, PHF7, PIDD1, PIGV, PIN1P1, PLA2G6, PLAGL2, PLD1, PLEKHM2, POLR1F, POMZP3, PPEF2, PPP1R8,
PPP4R4, PPP6R1, PRDM16, PRKACG, PRORP, PRPH2, PSG4, PSG7, PTPRR, PTPRU, PVT1, PXMP2, RAB3GAP2, RAB5B, RAD51, RAD51B, RANBP3, RAP2A, RBBP9, RBM12, RCAN3, RETREG2, RIPPLY3, RPA1, RPS3A,
RPS6KC1, RRP1B, S100G, SAMD4A, SASH1, SCAND2P, SCARB1, SCYL2, SERINC3, SHCBP1L, SIN3B, SLC12A3, SLC12A4, SLC16A3, SLC22A2, SLC28A1, SLC28A3, SLC37A1, SLC38A3, SLC43A3, SLC5A2, SLC6A20, SMAD6, SNAPC4, SNX27,
SPAM1, SPART, SPATA2L, SRR, STAB2, STAM2, SUCLG1, TAF13, TAOK3, TAS2R13, TAS2R14, TBC1D10B, TEX261, TEX28, TFAP4, TG, TGM2, TLE6, TMEM115, TMEM143, TMEM242, TNP2, TNS3, TP53TG5, TRAPPC12,
TREML2, TRIM21, TRPC7, TSHR, TUBGCP3, TUFT1, UBE3B, UBIAD1, UBXN1, UNC119B, USP19, VPS9D1, WDR48, WRAP73, XCR1, XPNPEP2, ZBTB5, ZFAND3, ZHX3, ZNF276, ZNF3, ZNF442, ZNF473, ZNF484, ZSCAN2
